# CPC008 HEPG2 6H-ncgc00182353-01-10.0

Organism: Homo sapiens
Source: Enrichr library LINCS L1000 Chem Pert
Set type: genes differentially expressed after treatment with a drug or compound
Resource: https://clue.io/

Up-regulated or higher (59):
- CLN3 (CLN3 lysosomal/endosomal transmembrane protein, battenin)
- BTN3A3 (butyrophilin subfamily 3 member A3)
- CASKIN2 (CASK interacting protein 2)
- HLF (HLF transcription factor, PAR bZIP family member)
- KLHL20 (kelch like family member 20)
- CEP97 (centrosomal protein 97)
- CCR3 (C-C motif chemokine receptor 3)
- GPC4 (glypican 4)
- ERGIC3 (ERGIC and golgi 3)
- ARHGAP25 (Rho GTPase activating protein 25)
- ABCA1 (ATP binding cassette subfamily A member 1)
- ADAM18 (ADAM metallopeptidase domain 18)
- HLTF (helicase like transcription factor)
- ZNHIT2 (zinc finger HIT-type containing 2)
- AHR (aryl hydrocarbon receptor)
- ANKRD12 (ankyrin repeat domain 12)
- TMEM258 (transmembrane protein 258)
- ERLIN1 (ER lipid raft associated 1)
- CD81 (CD81 molecule)
- GPATCH8 (G-patch domain containing 8)
- EHD1 (EH domain containing 1)
- PTK2B (protein tyrosine kinase 2 beta)
- AGO2 (argonaute RISC catalytic component 2)
- RARB (retinoic acid receptor beta)
- SYNGR3 (synaptogyrin 3)
- CCNF (cyclin F)
- ST3GAL6 (ST3 beta-galactoside alpha-2,3-sialyltransferase 6)
- ALDOB (aldolase, fructose-bisphosphate B)
- CDHR1 (cadherin related family member 1)
- DTL (denticleless E3 ubiquitin protein ligase adapter)
- CD44 (CD44 molecule (IN blood group))
- MBNL2 (muscleblind like splicing regulator 2)
- ITGB3 (integrin subunit beta 3)
- PMP22 (peripheral myelin protein 22)
- HBB (hemoglobin subunit beta)
- NR2F6 (nuclear receptor subfamily 2 group F member 6)
- SGF29 (SAGA complex associated factor 29)
- DAP (death associated protein)
- CACNA1I (calcium voltage-gated channel subunit alpha1 I)
- NFX1 (nuclear transcription factor, X-box binding 1)
- CTF1 (cardiotrophin 1)
- GABRP (gamma-aminobutyric acid type A receptor subunit pi)
- SMC1A (structural maintenance of chromosomes 1A)
- PMPCA (peptidase, mitochondrial processing subunit alpha)
- DCAF11 (DDB1 and CUL4 associated factor 11)
- BNC2 (basonuclin zinc finger protein 2)
- NPBWR2 (neuropeptides B and W receptor 2)
- GOLGB1 (golgin B1)
- CACYBP (calcyclin binding protein)
- SLC5A6 (solute carrier family 5 member 6)
- INHBE (inhibin subunit beta E)
- EP300 (EP300 lysine acetyltransferase)
- ARHGAP33 (Rho GTPase activating protein 33)
- APEH (acylaminoacyl-peptide hydrolase)
- KAT7 (lysine acetyltransferase 7)
- PNLIPRP2 (pancreatic lipase related protein 2 (gene/pseudogene))
- PRY (PTPN13 like Y-linked)
- ATP1B1 (ATPase Na+/K+ transporting subunit beta 1)
- KHDRBS3 (KH RNA binding domain containing, signal transduction associated 3)

Down-regulated or lower (41):
APMAP, ASPH, ATG12, ATP6V0A1, AVL9, BCAT1, CACNB2, CCHCR1, CD3E, CDC14B, CDC42, CEP170, CFAP68, CTSE, CUL4B, DHRS2, DNAJC4, DUSP7, DYRK1B, FGFR1, HLA-DRA, HNRNPH2, ITGB4, KEAP1, LLPH,
MAP3K12, NFIB, NPRL3, PRDX6, PWP1, RASA1, RETREG2, RGS5, RPL31, SEC61A2, SNTB2, SOX11, TEX41, TMEM230, WNT7A, WSB2
